Organism: Homo sapiens
Source: Harmonizome dataset LINCS L1000 CMAP Signatures of Differentially Expressed Genes for Small Molecules
Set type: small molecule perturbation
Association: gene-small molecule associations by differential expression of gene following small molecule perturbation
Measurement: gene expression by L1000 assay

Increased expression (75):
DSP FOSL2 KRT7 ITGB4 KRT18 CA1 CSTA KRT6A SLC4A4 FEZ1 H2BC5 AQP3 KCNJ16 TRIM29 FOS TSPAN1 ZNF91 TSPAN13 KLF5 PECR 1060P11.3 NQO1 DYNLT3 LIMCH1 MAMLD1
PON2 COL4A5 PLCB1 SEL1L3 PRDX2 TARP PLEKHB1 WDR45 AHR AGR2 HNMT STS HMGCS1 XIST KRT17 SLC6A8 VNN1 GLUL ERBB3 SH3BGRL SLC39A8 PI3 MAPT MET DHCR24
TNFSF10 WASF3 SLC22A4 WNT5A OPTN DACH1 TPP1 INSIG1 H2AC6 CFB COBL AKR1C3 ANK3 S100P HCAR3 PERP LXN GPRC5A AMIGO2 FBP1 BZW2 ST6GALNAC2 TCN1 BHLHE41 TFPI

Decreased expression (40):
AGPAT5, BTG3, CAV1, CCNA2, CD24, CENPU, COL6A1, CSRP2, DDX3Y, DLC1, DLK1, E2F2, GINS2, GREB1, ID1, IGLL1, JAM3, MALL, MELK, MMP9, NFATC1, OLFML3, PCLAF, PCP4, PDLIM1,
PECAM1, PEG3, PFN2, POLE2, PTP4A3, RCAN1, RRM2, SH3TC1, SLC5A6, SRPX, TSPYL5, TYMS, UBE2C, UCHL1, WWTR1

Gene list: BRD-A13021932_BMS509744_PC3_24_h_10_um
